Silenced gene: ALG10B
Species: Homo sapiens
Database: CM4AI KOLF21J CRISPRi Gene Perturbation Atlas, Harmonizome

Up-regulated genes (262):
ABCB1 ABCG4 ACADS ACOT6 ACP4 ACSBG1 ACTR1A ADAM20 ADH6 ADORA2A ADRA1D ADRA2A ADRB2 AHNAK2 AKR1B15 AKR1D1 ALDH4A1 ALPK1 ANO3 AOC2 APLN APOBEC3B APOBEC3H APOL1 ARGFX
ARSH ASCL3 ASPG BTBD17 C10orf53 C17orf113 C1QL2 CBFA2T2 CCDC92 CCER2 CCNI2 CD1D CD27 CDH15 CDHR4 CDHR5 CELF3 CH25H CHI3L2 CLDN11 CLEC14A CLEC4C CLEC4D CLIC5 CLK4
CNTNAP4 COL11A2 CORO6 CPO CPT1C CSNK2A2IP CXorf65 DDX4 DEFB131B DLST DMRTB1 DNAH10 DNAJC5B EDDM3A EDN1 EFCAB12 EIF2AK3 ELAVL1 ELMO3 EML5 EMX2 ERFE ESCO2 F10 F12
FABP4 FAIM2 FBLN7 FER1L6 FGD4 FLI1 FMO3 FNDC8 FRMD4B G6PC1 GABRA6 GABRR3 GATA1 GFER GH2 GJA5 GLB1L GOLGA6C GOLGA6L7 GPR33 GPR83 GPSM1 GTSE1 GUCY2D H4C12
HPGDS HPX HSF5 HTR3E HTR6 HYPK IFT20 INCA1 IQCN IRX5 ITGA10 ITGA11 ITIH2 KASH5 KDM3A KDM6B KHDC3L KLHL35 KLK2 KRTAP5-11 LNX1 LOC112694756 LOXL4 LRRC38 LRRC56
LZTFL1 MAP3K6 MAPKAPK5 MARK2 MDGA1 MEMO1 MIA MLANA MOB3C MPHOSPH10 MROH6 MS4A4A MTRF1 MUC1 MYL10 MYRF NCCRP1 NCSTN NDRG1 NGB NOD2 NOX1 NPAS4 NPIPB15 NPSR1
NR3C2 NRARP NT5DC4 NTRK1 NTSR1 NUP153 NWD1 ODAPH OR13G1 OR14A16 PABPC1L2A PARP10 PATE1 PCDHA13 PCDHA9 PCDHB4 PCDHGB4 PCP4L1 PDIA6 PECAM1 PF4V1 PGF PIRT PKD1L1 PLA2G5
PLAC8 PLEKHG4 PNLIPRP1 PNMA6E PRR33 PRSS22 PSTPIP1 PTGDR PTGDR2 PTPN11 PWWP3A PXT1 RAD21L1 RAD9B RAET1G RAG2 RAMP1 RASA4 RASA4B RASGEF1A RCAN1 REM2 RGPD6 RGS4 RLN1
RNASE9 RSPH10B RSPO3 S100G S100Z SAA1 SCN3B SERPINE1 SERPINE3 SFT2D2 SIAH3 SLC17A8 SLC22A7 SLC22A8 SLC23A3 SLC49A3 SLC4A1 SLC5A11 SLC6A3 SMYD1 SNTN SOST SOSTDC1 SP1 SPATA31G1
SPDYE11 SPTBN5 SST STC2 STX1A TAF9B TAS2R31 TCF21 TDRD6 TEKT3 TMC2 TMEM191C TMEM233 TNFRSF11B TNFSF13B TOR4A TRIM55 TRPC6 TSGA13 TSPAN8 TTC39A TTC9B UPK3B USP11 VAMP4
VCPKMT VMA21 WFDC13 WFDC8 WNT16 ZDHHC13 ZNF257 ZNF396 ZNF503 ZNF835 ZNRD2 ZSCAN4
